CPC014 MCF7 24H-s1018-10.0
Homo sapiens, Enrichr library LINCS L1000 Chem Pert

Set type: genes differentially expressed after treatment with a drug or compound
Resource: https://clue.io/

Up-regulated or higher (99):
- ACAA2 (acetyl-CoA acyltransferase 2)
- ADA (adenosine deaminase)
- ADK (adenosine kinase)
- AKR1C2 (aldo-keto reductase family 1 member C2)
- APOE (apolipoprotein E)
- ARHGAP19 (Rho GTPase activating protein 19)
- ARHGAP22 (Rho GTPase activating protein 22)
- ARHGEF17 (Rho guanine nucleotide exchange factor 17)
- ATN1 (atrophin 1)
- ATP2B1 (ATPase plasma membrane Ca2+ transporting 1)
- ATP6V0E1 (ATPase H+ transporting V0 subunit e1)
- ATXN2L (ataxin 2 like)
- BET1 (Bet1 golgi vesicular membrane trafficking protein)
- BTN3A2 (butyrophilin subfamily 3 member A2)
- C6orf15 (chromosome 6 open reading frame 15)
- CALM1 (calmodulin 1)
- CASP6 (caspase 6)
- CCDC144A (coiled-coil domain containing 144A)
- CDKN2D (cyclin dependent kinase inhibitor 2D)
- CEP164 (centrosomal protein 164)
- CEP76 (centrosomal protein 76)
- CHD4 (chromodomain helicase DNA binding protein 4)
- CLN8 (CLN8 transmembrane ER and ERGIC protein)
- CNMD (chondromodulin)
- CNPPD1 (cyclin Pas1/PHO80 domain containing 1)
- COL16A1 (collagen type XVI alpha 1 chain)
- COPZ1 (coat protein complex I subunit zeta 1)
- CTTN (cortactin)
- CYP1A2 (cytochrome P450 family 1 subfamily A member 2)
- DCAF11 (DDB1 and CUL4 associated factor 11)
- DDX4 (DEAD-box helicase 4)
- DGCR6L (DiGeorge syndrome critical region gene 6 like)
- DKFZP434A062 (uncharacterized LOC26102)
- DTNA (dystrobrevin alpha)
- ETV2 (ETS variant transcription factor 2)
- FERMT2 (FERM domain containing kindlin 2)
- GGCX (gamma-glutamyl carboxylase)
- GNAT1 (G protein subunit alpha transducin 1)
- GNL3L (G protein nucleolar 3 like)
- GOLGA2 (golgin A2)
- GULP1 (GULP PTB domain containing engulfment adaptor 1)
- HACL2 (2-hydroxyacyl-CoA lyase 2)
- HAVCR1 (hepatitis A virus cellular receptor 1)
- HIC2 (HIC ZBTB transcriptional repressor 2)
- HNRNPA3 (heterogeneous nuclear ribonucleoprotein A3)
- HTR3A (5-hydroxytryptamine receptor 3A)
- HTR5A (5-hydroxytryptamine receptor 5A)
- HUS1 (HUS1 checkpoint clamp component)
- IFT122 (intraflagellar transport 122)
- IL16 (interleukin 16)
- IL22RA1 (interleukin 22 receptor subunit alpha 1)
- IMPG1 (interphotoreceptor matrix proteoglycan 1)
- ITCH (itchy E3 ubiquitin protein ligase)
- ITGA4 (integrin subunit alpha 4)
- ITGB5 (integrin subunit beta 5)
- JUN (Jun proto-oncogene, AP-1 transcription factor subunit)
- KCNJ3 (potassium inwardly rectifying channel subfamily J member 3)
- KCNN4 (potassium calcium-activated channel subfamily N member 4)
- KIRREL1 (kirre like nephrin family adhesion molecule 1)
- L1CAM (L1 cell adhesion molecule)
- LMO4 (LIM domain only 4)
- MAP2K2 (mitogen-activated protein kinase kinase 2)
- MEIS3P1 (Meis homeobox 3 pseudogene 1)
- MRPL15 (mitochondrial ribosomal protein L15)
- MT1G (metallothionein 1G)
- MTMR7 (myotubularin related protein 7)
- NBR1 (NBR1 autophagy cargo receptor)
- NCR3 (natural cytotoxicity triggering receptor 3)
- NOP14-AS1 (NOP14 antisense RNA 1)
- OR10J1 (olfactory receptor family 10 subfamily J member 1)
- PARM1 (prostate androgen-regulated mucin-like protein 1)
- PIGF (phosphatidylinositol glycan anchor biosynthesis class F)
- PLPBP (pyridoxal phosphate binding protein)
- PNP (purine nucleoside phosphorylase)
- PPFIBP1 (PPFIB scaffold protein 1)
- PPFIBP2 (PPFIB scaffold protein 2)
- PPIA (peptidylprolyl isomerase A)
- PPP2R5D (protein phosphatase 2 regulatory subunit B'delta)
- PPP6R1 (protein phosphatase 6 regulatory subunit 1)
- PRKG1 (protein kinase cGMP-dependent 1)
- PROS1 (protein S)
- PRPF18 (pre-mRNA processing factor 18)
- PRR14 (proline rich 14)
- PSRC1 (proline and serine rich coiled-coil 1)
- PTGES (prostaglandin E synthase)
- PTN (pleiotrophin)
- PTPRO (protein tyrosine phosphatase receptor type O)
- RASGRF1 (Ras protein specific guanine nucleotide releasing factor 1)
- RTN3 (reticulon 3)
- TALDO1 (transaldolase 1)
- TANC2 (tetratricopeptide repeat, ankyrin repeat and coiled-coil containing 2)
- TCF12 (transcription factor 12)
- TDRD3 (tudor domain containing 3)
- TLE6 (TLE family member 6, subcortical maternal complex member)
- ULK2 (unc-51 like autophagy activating kinase 2)
- WFDC8 (WAP four-disulfide core domain 8)
- WSB1 (WD repeat and SOCS box containing 1)
- ZWILCH (zwilch kinetochore protein)
- ZWINT (ZW10 interacting kinetochore protein)

Down-regulated or lower (139):
AAK1 AASDHPPT ACOT13 ACTB ACTR5 ADAM5 ADCY1 ADGRE3 ADRB2 ALAD ALOX12 ALOX12B AMD1 AMH ANKRD2 ANKRD36BP2 ANXA2 ANXA5 APAF1 APBB2 ARHGAP25 ARIH2 ASB1 ASGR2 ASS1
ASTN1 ATP5MJ ATP6V1D BAD BBS7 BCAT1 BCAT2 BCL6 BID BMP1 BTBD3 BTC C22orf31 C2CD2 C6orf62 CACFD1 CALR CASP2 CASP3 CCDC33 CCDC40 CCDC81 CCHCR1 CD47 CD7
CD84 CD86 CDC25A CDKL5 CENPA CES3 CETN3 CFLAR CHD9 CHI3L1 CHMP6 CIAO3 CIB2 CNGB3 CNOT4 CNTLN COA1 COASY COBLL1 CPA2 CRYBB1 DAXX DCAKD DCP1A DCPS
DDOST DEGS1 DNAJC4 DNASE2 DPY19L2P2 DUSP3 EGFR EIF4EBP1 ELF5 ESRRA ESS2 FBXW7 FERMT2 FGF18 FGFR2 FKBP15 FLJ11292 FTCD GFER GFI1B GGTLC2 GNAS GNPDA1 GPX7 GRK3
GRN GUCY1A2 H2AC11 H2BC5 H2BC9 HAMP HGFAC HROB IFNA2 IGFBP3 JMJD6 KIFBP LAGE3 LSR MYL9 OXCT1 PIP4K2B PPP1R13B PSME2 PVRIG QTMAN RAB27A RALA RBM15B RNMT
RTL10 SACK1E SATB1 SCP2 SNCA STAT5B TFDP1 TGFBR2 TIMM17B TNIP1 UBE3B WNT6 ZC2HC1C ZNF862
